Organism: Mus musculus
Source: Enrichr library RNAseq Automatic GEO Signatures Mouse
Set type: genes differentially expressed between conditions of a GEO RNA-seq study

Up-regulated or higher (249):
Cd226 Rpl36a-ps3 Mfap5 Gja6 4930444P10Rik Fn1 Gm11652 Tes3-ps Aoah Rpl35a-ps3 B3gat2 Arl8a Nrros Inka1 Pcdhgc5 Gpr34 Mucl1 Arhgap26 Tbc1d12 Ppef1 Gm12922 Nxnl2 Plod2 Phlda2 Cd5l
Postn Gng2 Nxpe5 Dnai7 RP24-243J4.5 Tas1r2 Plppr4 Crx Mif-ps Manf Slurp1 Gal3st3 Trim30d Gxylt2 Mmrn1 Stk39 Lrrc8d Ankk1 Fgf7 2210418O10Rik Bsnd Dhrsx Srp54b Vhl H60c
Slc20a1 Susd1 Cyp3a13 Wipf1 Gm14296 RP23-221P20.2 Crybb3 Slc67a1 Ebf2 Srp54a Oaf Bhlhe41 Fmo1 Tnip3 Folr2 Dynlt1b Zfp968-ps Psme2b BC035044 Gm4294 Il3ra Nfkbie Pira2-ps1 Osr1 Gm14295
Crtac1 Abca6 BC016579 Rnf224 Gm45140 Gm8080 Eps8 Dnajb9 Vamp3 Fam177a2 Agrp Slc33a1 Mtrnr2l7 Lmo2 Fnip2 Vipr2 Ednrb Atxn1 Cd300ld Gm14411 Gm6161 Sulf1 Lyz1 Rps13-ps4 Shcbp1l
Olah Dennd1b Enpp6 Pik3r6 Ankrd12 Emilin2 Tmem151b Gm11687 Cuzd1 Rpl35a-ps4 Cyp8b1 RP24-545I11.1 Ighg2b Heg1 Krt24 Gm14305 Far1 Dennd2c Gm20474 Chga Evi2 Lactb Selp Pkd2l2 Rpl35a-ps6
Il10 Zfp600 Gm12693 Il17c Crot Gm15812 Sh2d1b1 Trim12a Ddr2 Trim52 Nkain2 Trim9 Aadacl4fm5 Mgarp Sec11c Slc7a15 Rps15a-ps7 Rprm Cyp4a10 Cd300a Plekho2 Elk4 Rpl30-ps9 Atp13a3 Fnip1
Gm10392 Cfp Tshb Gm7816 Lrit2 Psors1c2 Iqgap2 Cpeb1 Fst Rpl35a-ps2 Rabep1 Tbxas1 Clec4a3 F5 Trim17 Gm3755 Gm6305 Creld2 A3galt2 Kcnt2 Ch25h Tbx20 Cys1 Spaca9 Gabra3
Bfsp2 Duxbl1 Rps11 Gm10447 Gm10941 1700088E04Rik Gm14308 Selenos Ednra Rpl17-ps9 Hspa5 Tusc1 P2rx7 Calcb Gm10243 Fam131b Medag Cd83 Kdm5c Csn2 Sdf2l1 Tmem43 Mrto4-ps2 Nlrp1b Slc25a24
Has2 Ccl11 Lrrn4cl Ccl7 Erdr1x Noct Fndc3b Fibcd1 Gm9944 Tnfsf13b Snca Fgf1 Tnk1 Cd209b Csmd2 Gm3636 Nabp1 Trim5 Rps12-ps9 Eif2s3x Fam177a Gm5526 Fam20a Eif4ebp3 Ccl20
Vax2 Il36a Gm5559 Serpine2 Kdm6a Lysmd2 Ctrl Epha5 GM10038 Gm16353 Nfkbia Acot12 Tmem181b-ps F10 Gvin-ps2 Ccl2 C77370 Ereg Mrgprx1 Anxa7 Ston2 Casp12 Evi2a Uba52rt

Down-regulated or lower (250):
Fbxo43, Arrdc2, Wnt7a, Gm17081, Tcf15, Gpr156, Habp2, Ifitm6, Trim66, Nxpe3, Efhc2, Slc8a3, Zic1, Fbxo31, Bbs10, Zic3, Asic3, Osbp2, Guca1a, Lnx1, Hdac6, Ccl21d, Bmp5, Aldh1a1, Chd3,
Pink1, Fer1l5, Gm15501, Cmya5, Gm9027, Vps13b, Ovca2, Amy2a5, Cntd1, Cplane2, Rps6ka2, Gnb5, Efhb, Cobl, Gm11478, Dync2i2, Ccdc183, Gm5849, Il22ra1, Usp18, Upk1b, Teddm1b, Slco1a6, Zic4, Gm10033,
Fam78a, Gm16470, Rccd1, Ptov1, Pfas, Gm7592, Kcne3, Actr8, Lrrc31, Gm5148, Tagln3, Myh1, Nap1l5, Gm7729, Optc, Il11ra3, Psenen-ps, Styx, Tro, Rab27a, Myo5c, Pgm2, Gm28036, Slc1a3, Ccl27b,
Lmod2, Ksr1, Cep131, Gm15452, Sbk1, Psg23, Camk2b, Eif4ebp2, Ybx2, Lrrc4c, Rnf123, Klk1, Trim63, Kcng4, Rbm20, Cdnf, Ube3b, Mmut, Satb1, Agt, Cfap57, Dok4, Filip1, Uty, Gm13453,
Tspear, Mylk2, Pgbd5, Dnaaf4, Zmym3, Rcsd1, 1810062G17Rik, Srcap, Gm20479, BC023105, Tex9, Smad9, Aldh1l2, Dpf3, Exosc9, Abcc4, Slc26a10, Avil, 4930486L24Rik, Ccdc192, Faim2, Ppp1ccb, Tmem38b, Ndrg2, B3galt2,
Gm4335, Pde4dip, Crkl, Optn, Cdkn1c, Cftr, Shank1, Chrna10, Cbx3-ps6, Gucd1, Col23a1, Gse1, 3425401B19Rik, Padi2, Slc2a4, Tent5c, Ctsw, Asrgl1, Klhl38, Gldc, Vwa3b, Gm3604, Ints1, Tas1r1, Vamp2,
Nefm, Gm3200, Mesp1, Edc4, Focad, Nell1, Gm6829, Pold3, Gapdh-ps16, Map6d1, Chchd10, Adnp, Gm12174, Kdm5d, Slc38a4, Naaladl1, Loxl4, Vsig10l, Hpgd, Cib3, Cyfip2, Med12, Dpp6, Gm4202, Med24,
Ift56, Sspo, Sptb, Wfdc21, Gm29609, Atp2a1, Vgll2, Pxmp2, GM45233, Katnal2, CR974586.6, Pcdhgb2, Zglp1, Acsf2, Abra, Kif6, Col9a2, Prss53, Rps11-ps5, Tlr12, Gm2308, Gm14681, Axin2, 1700001K19Rik, Rilpl1,
Arg1, Tube1, Spen, Mttp, Fth-ps2, Psma8, Grm4, Acrv1, Rpl30-ps10, Tmem190, Idh3g, Rab44, Wfs1, Prox2, Zfp59, Ankrd23, Asb11, Tcfl5, Prpf8, Adra1d, Gm3558, Draxin, Adh6a, Slc6a16, Sdha,
Gm4654, Mchr1, Ogdh, H2ac13, Kcna5, Sctr, Nav2, Art3, Zfp658, Rpap1, P2rx2, Lhfpl1, Xlr3b, Zfp114, Hacl1, Gm2011, Anxa11, Cfap300, Gm21985, Baiap2l2, Lrrc30, Gm18905, Gm13464, Pacrg, H4c8

Gene set: Events Anti-Egfr Triggered Eruption GSE119376 1
Study: GSE119376
